Set: Vismodegib_NCI-H1792
Species: Homo sapiens
Database: Harmonizome dataset Tahoe Therapeutics Tahoe 100M Perturbation Atlas
Description: Vismodegib perturbation in NCI-H1792 cell line (Tahoe Therapeutics)
Set type: drug perturbation
Association: gene-drug perturbation associations by differential expression of gene following drug perturbation
Measurement: gene expression by RNA-seq

Increased expression (100):
- FNDC3B (fibronectin type III domain containing 3B)
- HIVEP2 (HIVEP zinc finger 2)
- SOD2 (superoxide dismutase 2)
- SIPA1L1 (signal induced proliferation associated 1 like 1)
- PID1 (phosphotyrosine interaction domain containing 1)
- MAP4K4 (mitogen-activated protein kinase kinase kinase kinase 4)
- ATP13A3 (ATPase 13A3)
- NEDD4L (NEDD4 like E3 ubiquitin protein ligase)
- PCBP2 (poly(rC) binding protein 2)
- DSCAM (DS cell adhesion molecule)
- FAM107B (family with sequence similarity 107 member B)
- RICTOR (RPTOR independent companion of MTOR complex 2)
- SIK3 (SIK family kinase 3)
- SRGAP1 (SLIT-ROBO Rho GTPase activating protein 1)
- TRIO (trio Rho guanine nucleotide exchange factor)
- YBX1 (Y-box binding protein 1)
- DOCK4 (dedicator of cytokinesis 4)
- STRN3 (striatin 3)
- UBR5 (ubiquitin protein ligase E3 component n-recognin 5)
- USP47 (ubiquitin specific peptidase 47)
- KYNU (kynureninase)
- ARIH1 (ariadne RBR E3 ubiquitin protein ligase 1)
- GLCCI1 (glucocorticoid induced 1)
- ABL2 (ABL proto-oncogene 2, non-receptor tyrosine kinase)
- RBM39 (RNA binding motif protein 39)
- PPFIBP1 (PPFIB scaffold protein 1)
- MYC (MYC proto-oncogene, bHLH transcription factor)
- CHD1 (chromodomain helicase DNA binding protein 1)
- RAB27B (RAB27B, member RAS oncogene family)
- MYH9 (myosin heavy chain 9)
- GOLGA4 (golgin A4)
- EPS8 (EGFR pathway substrate 8, signaling adaptor)
- PCNX1 (pecanex 1)
- OGA (O-GlcNAcase)
- CNOT4 (CCR4-NOT transcription complex subunit 4)
- EIF3B (eukaryotic translation initiation factor 3 subunit B)
- HNRNPC (heterogeneous nuclear ribonucleoprotein C)
- FMNL2 (formin like 2)
- OSMR (oncostatin M receptor)
- USP15 (ubiquitin specific peptidase 15)
- TRA2A (transformer 2 alpha homolog)
- CTNND1 (catenin delta 1)
- PALM2AKAP2 (PALM2 and AKAP2 fusion)
- PARD3 (par-3 family cell polarity regulator)
- NPM1 (nucleophosmin 1)
- ZEB2 (zinc finger E-box binding homeobox 2)
- RB1CC1 (RB1 inducible coiled-coil 1)
- RBM33 (RNA binding motif protein 33)
- CHIC2 (cysteine rich hydrophobic domain 2)
- CSGALNACT1 (chondroitin sulfate N-acetylgalactosaminyltransferase 1)
- FHIP1A (FHF complex subunit HOOK interacting protein 1A)
- MYO1B (myosin IB)
- ARHGAP42 (Rho GTPase activating protein 42)
- TFPI (tissue factor pathway inhibitor)
- DYRK1A (dual specificity tyrosine phosphorylation regulated kinase 1A)
- DHX15 (DEAH-box helicase 15)
- ITGB1 (integrin subunit beta 1)
- TRIP12 (thyroid hormone receptor interactor 12)
- PUM2 (pumilio RNA binding family member 2)
- NHS (NHS actin remodeling regulator)
- HSP90AB1 (heat shock protein 90 alpha family class B member 1)
- EEF1A1 (eukaryotic translation elongation factor 1 alpha 1)
- RNF145 (ring finger protein 145)
- EDIL3 (EGF like and discoidin domains 3)
- QKI (QKI, KH domain containing RNA binding)
- YTHDC1 (YTH N6-methyladenosine RNA binding protein C1)
- RPL4 (ribosomal protein L4)
- HELZ (helicase with zinc finger)
- MAPK8 (mitogen-activated protein kinase 8)
- PICALM (phosphatidylinositol binding clathrin assembly protein)
- MARCHF6 (membrane associated ring-CH-type finger 6)
- TGFB2 (transforming growth factor beta 2)
- HERC1 (HECT and RLD domain containing E3 ubiquitin protein ligase family member 1)
- TEAD1 (TEA domain transcription factor 1)
- USP3 (ubiquitin specific peptidase 3)
- WAC (WW domain containing adaptor with coiled-coil)
- ANKRD28 (ankyrin repeat domain 28)
- GLS2 (glutaminase 2)
- PIP4K2A (phosphatidylinositol-5-phosphate 4-kinase type 2 alpha)
- RASA2 (RAS p21 protein activator 2)
- TOP2B (DNA topoisomerase II beta)
- PNN (pinin, desmosome associated protein)
- CUL3 (cullin 3)
- SUCO (SUN domain containing ossification factor)
- PPP1R15A (protein phosphatase 1 regulatory subunit 15A)
- PPP2R2A (protein phosphatase 2 regulatory subunit Balpha)
- CNOT1 (CCR4-NOT transcription complex subunit 1)
- SETD5 (SET domain containing 5)
- CEP95 (centrosomal protein 95)
- TOP1 (DNA topoisomerase I)
- SEC23A (SEC23 homolog A, COPII component)
- FOXJ3 (forkhead box J3)
- YME1L1 (YME1 like 1 ATPase)
- LUC7L3 (LUC7 like 3 pre-mRNA splicing factor)
- DYNC1H1 (dynein cytoplasmic 1 heavy chain 1)
- RPL3 (ribosomal protein L3)
- LRPPRC (leucine rich pentatricopeptide repeat containing)
- CDC73 (cell division cycle 73)
- DCBLD2 (discoidin, CUB and LCCL domain containing 2)
- ATXN1 (ataxin 1)

Decreased expression (100):
VIM, GAPDH, TMSB10, FN1, NDRG1, FTL, MT2A, STC1, LOX, ABCA1, SERPINE1, HSP90B1, RPLP1, AKAP12, IER3, ITPR1, TIMP1, S100A6, P4HA1, ENO1, CA12, EFNA5, RPS19, BTG1, LRRFIP1,
CAMK1D, CYP1B1, CDH13, SCD, DLG1, COXFA4L3, TPT1, B2M, RPL35A, PLOD2, PTMA, TFPI2, HMGA1, ANGPTL4, PKM, KTN1, RPS13, MAP1B, RPL31, S100A10, EIF1, GPRC5A, ITGA2, IFI6, CDCP1,
LDHA, MAGI2, LMAN1, SOX4, RPLP2, ZMYND8, RPS24, PGK1, HLA-B, TM4SF1, SYT1, LOXL2, PITPNC1, RPL36, NAP1L1, GNAS, RPS6, EGR1, RABGEF1, RPS29, MEF2A, VDAC1, RPS21, RPLP0, ARL4C,
ANKRD12, MARCKS, PABPC1, PNRC1, FBN1, TXNIP, TMSB4X, SERPINB1, ZFP36L1, SNX9, SAMD9, BNIP3L, RPS23, APBB2, RPL37, OXR1, WSB1, IL6ST, TIMP3, AGAP1, LGALS1, RPL28, IGFBP3, BPTF, MYADM
